Organism: Homo sapiens
Source: Harmonizome dataset LINCS L1000 CMAP Signatures of Differentially Expressed Genes for Small Molecules
Set type: small molecule perturbation
Association: gene-small molecule associations by differential expression of gene following small molecule perturbation
Measurement: gene expression by L1000 assay

Increased expression (70):
VCAN, GSTA4, DHCR7, TLR4, CLU, 1060P11.3, RDH11, TOX3, PRDX2, SOCS2, CDKN1C, AMACR, FADS2, DMXL2, EIF5A, CYP51A1, BEX1, MACF1, CPA3, DDIT4, ACLY, CPS1, ANKRD10, DHCR24, NEAT1,
NEBL, ME1, SC5D, MSMO1, CST3, SYNE2, SLC12A2, CD9, SLC2A6, SQLE, HMGCR, IDI1, EPHB2, HMGCS1, RHOB, MCTP1, SCD, CLIC4, CDH2, FADS1, ZKSCAN1, ACSL1, GATA6, CD24, NPC2,
FASN, SERPINA1, ACSL3, ACACA, LSS, INSIG1, LIPG, DUSP4, TRBC1, MAFB, TMEM176B, FOXO3, LDLR, RNF167, FIS1, FDPS, GDF15, HSD17B7, PDLIM5, FDFT1

Decreased expression (40):
PAM LOX TRDV3 DKK1 GABRP KRT17 KRT19 SNAI2 TFPI2 HSPA1A FCGBP KRT5 ID1 POSTN PRKCD SELENBP1 RRS1 CADM1 ADIRF TSKU INHBB EFEMP1 SMYD2 KRT15 TUSC3
ECM1 SNX7 RGS10 RGCC MUC4 EDNRA CCN1 BTG3 RIPK4 NIT1 DCTD TRD ACTG2 TIMP3 SFRP1

Gene set: BRD-K20742498_-666_MCF7_6.0_h_10.0_um
